# CHAD

Organism: Homo sapiens
Source: Harmonizome dataset CM4AI KOLF21J CRISPRi Gene Perturbation Atlas
Set type: gene perturbation
Association: gene-gene perturbation associations by differential expression of gene A following perturbation of gene B
Measurement: gene expression by RNA-seq

chondroadherin. Chondroadherin is a cartilage matrix protein thought to mediate adhesion of isolated chondrocytes. The protein contains 11 leucine-rich repeats flanked by cysteine-rich regions. The chondroadherin messenger RNA is present in chondrocytes at all ages. [provided by RefSeq, Jul 2008] (NCBI Entrez Gene Database, 1101)

Increased expression (221):
IRF4, SCN2B, NANOS2, NXPH3, NCF4, CCNB3, GJB5, LMO1, PAX9, RSPO1, NIPSNAP3B, COLEC10, PDE6C, C5orf52, ELAVL4, PVRIG, XPNPEP2, GPR75, TMPRSS11A, HRH4, CD93, MYBPHL, GYPB, TAL2, OXT,
B3GNT4, AVP, TSHZ1, THSD1, KLLN, HMX1, SPACA5, ITIH6, PLEKHM3, TMEM121, RIMBP3C, ARSA, REN, UBE2U, CXCL2, POSTN, TPSD1, C3orf22, TTLL8, OC90, DBH, CIMAP2, EIF2S3B, OTOA, LDB3,
CXCL13, ACER1, SMLR1, ABCC12, TMPRSS4, WDR64, H4C1, FCSK, TMEM275, FAM240C, CSP2, NHERF4, LY6L, CFAP206, ATP5MGL, FLACC1, CPLANE2, MYOCOS, MYEOV, OR52E5, SCRT2, LRIT3, ULBP1, ANXA10, GOLGA6L4,
OR8D4, CSNK2A2IP, CLIP4, CHRD, CCDC92, HSPB6, C1QL2, GPR37L1, ZNF705A, CFAP52, LRRC73, LRRC70, SAMD11, C6, CCR8, PIWIL1, SNX20, NRGN, RGS11, ZNF547, POU1F1, CAMK2B, WFDC8, SLC6A17, CD5L,
POU2AF1, C2CD4A, OR52K1, ALOXE3, LRRIQ3, F11, CERKL, TESPA1, EFCAB3, UBQLNL, PIH1D2, BTNL3, AQP4, SPATA31E1, RTBDN, P2RY13, CHI3L2, PPP1R14A, SLC22A24, ALDH3A1, GSC2, CAPSL, PLA2G2C, ADCY4, ABI3,
CLEC18B, C1orf185, DRC1, BHLHA15, TMPPE, RGS4, ANKS4B, TBX1, BTNL2, SERPINI2, OCM, SLC4A1, IP6K3, AKR7A3, PSG8, RGS8, ART4, GRAP2, APOH, C10orf90, CIB3, PRR15L, RUFY4, POPDC2, PDCD1,
IL12A, CD8A, RPA4, GLYATL3, OR14A16, PSTPIP1, AKR1B15, KCNK2, ROM1, CARD9, ANXA8, XCR1, TMPRSS12, TMEM156, LGALS14, TMEM191C, SLC12A5, NPSR1, LCAT, ATP6V0C, GMEB2, SYT16, TYSND1, ELOA, CABYR,
ANGPTL3, INSYN2B, OIP5, TOGARAM1, HLA-B, RGPD6, C6orf136, SMIM31, BTLA, KLF5, ABCA7, GPR61, PRDM16, OXCT2, EFCC1, SS18L2, NME1, RASGRF1, LRRC36, FBXO6, MRPL21, XRCC6, STAP2, ZNF511, MYOF,
TUBG1, LHFPL2, RNASEL, FAM199X, PPP1R1C, AIF1L, MRPS18A, NUDT1, NAE1, GRB2, KHDRBS1, TMEM150C, AIG1, SLC7A5, CRYBG2, MT1H, STRIP1, KYAT1, MT2A, SUB1, PRDX2

Decreased expression (77):
KYNU, MAPK15, H3-7, SLC4A11, TMEM229A, PADI3, SPDYE6, MSANTD1, AZU1, ZNF396, TNFRSF13B, DNAH2, OR2A42, ATXN7L3, MYCT1, SHD, TSGA10IP, DUSP26, FBXO40, POM121L2, ZNF575, TACSTD2, ZNF707, TIE1, VSTM1,
TSNAXIP1, FAM178B, BCL2L10, NBPF10, JRK, CCDC12, CACNA1H, NAGPA, PNMT, EOLA1, PEAK1, FITM2, SPTLC3, TEP1, MAX, C13orf42, PPP1R3E, SCML1, TMEM200C, EIF4EBP2, TMEM164, RAD23B, KCND1, ANK1, USHBP1,
BICRA, WFDC10B, RET, PSMA2, SUPT16H, TGFB2, CRYZL2P-SEC16B, PCDHA5, PPEF1, FRZB, C11orf71, ATAD1, SLC22A23, RPL5, SLC2A10, SFMBT2, IGSF1, ZBTB43, CEPT1, VPS51, HS3ST3A1, DEPDC1B, DEMA1, CYREN, CPNE4,
ZNF423, WWP1
